Organism: Homo sapiens
Source: Enrichr library LINCS L1000 Chem Pert
Set type: genes differentially expressed after treatment with a drug or compound
Resource: https://clue.io/

Up-regulated or higher (23):
- ADH5 (alcohol dehydrogenase 5 (class III), chi polypeptide)
- AP2S1 (adaptor related protein complex 2 subunit sigma 1)
- ASRGL1 (asparaginase and isoaspartyl peptidase 1)
- ATAD2 (ATPase family AAA domain containing 2)
- ATP6V0E1 (ATPase H+ transporting V0 subunit e1)
- C6orf62 (chromosome 6 open reading frame 62)
- CBLL1 (Cbl proto-oncogene like 1)
- CCKAR (cholecystokinin A receptor)
- CCL17 (C-C motif chemokine ligand 17)
- CEP85 (centrosomal protein 85)
- CRBN (cereblon)
- EPS15 (epidermal growth factor receptor pathway substrate 15)
- FGA (fibrinogen alpha chain)
- HSD17B11 (hydroxysteroid 17-beta dehydrogenase 11)
- HUNK (hormonally up-regulated Neu-associated kinase)
- IDUA (alpha-L-iduronidase)
- IL16 (interleukin 16)
- INF2 (inverted formin 2)
- L1CAM (L1 cell adhesion molecule)
- PNP (purine nucleoside phosphorylase)
- PPP6R1 (protein phosphatase 6 regulatory subunit 1)
- PTK2B (protein tyrosine kinase 2 beta)
- SNCA (synuclein alpha)

Down-regulated or lower (22):
ACTB, ARL1, BSPRY, BZW1, CD47, CD86, CES3, CNOT4, CXCL2, DAXX, DDOST, DUSP3, DUSP4, EIF4EBP1, FXYD3, GFI1B, GNB3, GUCY1A2, INPP1, LSR, PSME2, SMC4

Gene list: CPC019 MCF7 24H-BRD-K88008216-10.0
